Organism: Homo sapiens
Source: Harmonizome dataset LINCS L1000 CMAP Chemical Perturbation Consensus Signatures
Set type: small molecule perturbation
Association: gene-small molecule associations by differential expression of gene following small molecule perturbation
Measurement: gene expression by L1000 assay

Increased expression (1):
NUSAP1

Decreased expression (2):
- NUDT9 (nudix hydrolase 9)
- CNDP2 (carnosine dipeptidase 2)

Gene set: choline
A choline that is the parent compound of the cholines class, consisting of ethanolamine having three methyl substituents attached to the amino function. (Chemical Entities of Biological Interest Ontology, CHEBI_15354)
